# Kinase-3 Phosphoproteome Gsk-3 Splicing GSE90921 1

Organism: Mus musculus
Source: Enrichr library RNAseq Automatic GEO Signatures Mouse
Set type: genes differentially expressed between conditions of a GEO RNA-seq study

Up-regulated or higher (250):
1700013H16Rik, A530084C06RIK, Ablim1, Abr, Acsf2, Acsl6, Actn2, Ahsg, AI481877, Aldh1l1, Alpl, Ammecr1l, Amot, Anxa4, Anxa8, Ap3b2, Arpc1b, Asah1, Atp6v1c2, Atxn1, Axin2, B3glct, B4galt6, BC021891, Bhmt,
Bhmt2, C130074G19Rik, Ca8, Cachd1, Capn6, Cbx4, Cd63, Cdc50b, Cdh2, Cdkn1a, Cdx1, Chst11, Cited1, Ckb, Ckmt1, Clec5a, Cnppd1, Col27a1, Coxfa4l3, Cpxm2, Ct55, Ctsa, Ctsb, Ctsl, Ctss,
Ctsz, Cyp27a1, Dbx2, Dcaf12l1, Ddah1, Dhx32, Dkk1, Dmgdh, Dmkn, Dnm2, Dock11, Dsc2, Dsg2, Dusp10, Eif4g3, Emp2, Entrep1, Epb41l1, Ephb2, Ephb3, Fabp3, Fabp5, Fam181b, Fbln1, Fbxw9,
Fcgr3, Fetub, Fhl1, Fkbp6, Flrt3, Flvcr2, Foxa1, Foxf2, Foxq1, Fut8, Fzd10, Gabre, Gak, Gapdhrt2, Gata6, Gga2, Glmp, GM20503, Gm29603, Gm6166, Gpnmb, Gpr83, Gpx3, Grid1, Grin2a,
Grina, Grn, Gstm5, Hexa, Hmcn1, Hoxb13, Hoxc13, Hsd3b1, Hspg2, Htr5a, Ido1, Ido2, Ifi30, Igf2bp2, Il10rb, Il6ra, Kcnf1, Krt18, Krt23, Lad1, Lama1, Lamp1, Lhfpl2, Lhpp, Lilrb4a,
Lpcat3, Lrrc9, Lsr, Lyz2, Macroh2a1, Marcks, Mcc, Med12l, Mfsd1, Mgll, Mobp, Mogat2, Mgat2, Mpeg1, Mtss2, Mycbpap, Mycl, Nat1, Nkx1-2, Nrp2, Nt5e, Oplah, Osm, Patj, Pax9, Pdcd6ip,
Pdgfa, Pgc, Pglyrp1, Pitx1, Plac8, Plagl1, Plcl2, Plekhf2, Plk2, Plod1, Plpp3, Pltp, Plxnc1, Pnma5, Polr2a, Pros1, Prxl2a, Ptgr1, Ptprb, Pwwp4a, Pwwp4b, Rab11fip5, Rbmyf7, Rbpjl, Rec8,
Reep5, Renbp, Retreg1, Rflnb, Rhox10, Rhox5, Rnf130, Rnf43, Rundc3a, Runx1, S1pr1, Sccpdh, Scube2, Sdc4, Serpinb6b, Serpinf2, Serpinh1, Sp5, Sh3bgrl, Slc13a4, Slc16a9, Slc17a5, Slc23a3, Slc25a4, Slc38a7,
Slc4a2, Slc4a5, Slc7a2, Snai1, Soat1, Sox17, Spi1, Spock1, Stk26, Stx3, Stxbp2, T, Tap1, Tcn2, Tcte2, Tdrp, Tent5a, Tex13b, Tex15, Tle6, Tlx2, Tmco4, Tmem144, Tmem181a, Tmem181b-ps,
Tnrc18, Lcp1, Tpbg, Tpp1, Tpsg1, Tspan14, Uap1l1, Ust, Washc2, Wdr81, Wif1, Wnt8a, Xlr3a, Xlr3b, Xlr4a, Xlr4b, Xlr4c, Xlr5a, Xlr5b, Zbtb10, Zdhhc2, Zfp36l3, Zfp703, Zswim8

Down-regulated or lower (250):
Slc25a5, Dll1, Chka, Morc1, Zbtb8a, Madcam1, Tgm2, Fgr, Rasgrp2, C77370, Mst1, Ttn, Vwa3b, Slc5a11, Pcbp4, Aass, Spc24, Prr19, Pclaf, Pim3, Mid1-ps1, Slc35f2, Myh9, Elmo1, Cth,
Gm10780, Cd59b, Gad1, Hmces, Nkain4, Mycn, Acad11, Klhl7, Gm29797, Tgm3, Cyb5r1, Ifitm2, Accsl, Ppm1f, Zfp459, Slc27a2, Alyreffm4, Zbtb46, Pif1, Actn3, Tgif1, Gkn2, Pou4f2, AC132444.6, Nphs1,
Jam2, Mtcl3, Liph, Abcg2, Gm16411, Galnt6, Sult2a5, Slc7a3, Urah, Tpk1, Cd3d, Slc47a1, Khdc3, GM10800, Socs3, GM21962, Pmvk, Sap25, Maco1, Rpl10l, Pla2g1b, Xkr5, Ldhal6b, Nos3, Gng3,
Adam23, Mmrn2, Mid1, Dnajb5, Rbpj, Cass4, Gm42669, Sycp3, Ctnnal1, Slc28a1, Fgf17, Ppp1r1a, Emb, Fgf1, Pla2g6, Nusap1, Gm42927, Gm8711, Mctp2, Gm21742, Gm38356, Cltb, Zhx1, Pdzd4, Camkv,
Ric8b, Cpsf4l, Aplp1, Trim52, Clca4a, Foxd3, Kansl2-ps, Tmem88, Ooep, Reg2, Alpk3, Apobec3, 9330159F19Rik, Ankrd23, GM21750, Gm7972, Gsta4, Epb41l4a, Myc, Eno3, Casq1, D16Ertd472e, Rbfa, Pkhd1, Gm13889,
Grk1, Cmah, Clca3b, Vat1l, Gm43540, Sfrp5, Inhbb, Ttpa, Coro2b, Prps1, Etv1, Trav5-2, Ssr2, C1qtnf9, Pcsk1n, Dact1, Zfp697, Ccm2l, Prrg4, Anxa11, Ap1s3, Wdr20rt, Smarcd3, Ppm1j, Spp1,
Xirp2, GM21897, Arrdc3, Pak6, Hmmr, Aire, Icam1, Pdyn, Cdkn1c, Smim40-ps, Gabbr1, Pknox2, Tgm1, Hsf2bp, Pdzd2, Tgif2, Gap43, Dnah6, Gfod1, Dmac1, RP24-77E13.10, Rbmxl2, Atp1a4, Rhov, Ctnnbl1,
Eras, Gm42857, Mov10, Prmt8, Slc5a1, Obox4-ps14, Mcam, Fgf15, Nkx6-3, Insc, Sort1, Mapt, GM43337, Ndufb11b, Slc7a7, Sgk1, Gbx2, Wsb2, Sypl2, Wnk3, Chrna9, Slc38a5, Akap9, Gstm7, Ajuba,
Hycc1, Gm45105, Pnp, Ms4a6d, Phlda2, Sinhcaf, Septin1, Cacybp, Ank1, AU018091, Slc37a1, Crmp1, CAAA01093181.2, Epas1, Hlf, Manba, Cd3e, Pax8, Mael, Grhl2, Gm45038, Tspan32, Gm13722, Zfp488, Styxl2, Ifitm1,
Caps2, D1Pas1, Gm11627, Utf1, Ttc29, Ccne1, Egfem1, Pcx, Calca, Spink1, Nopchap1, Duxbl1, Adap1, Prkcb, Gsk3a, Or51ab3, Ripply1, Gm17131, Ccnd3, Adarb2, Gm18190, Sall1, Hsd17b14, Crocc2

Study: GSE90921
